MCF7 AURORA A INHIBITOR I 100NM 24H
Homo sapiens, Enrichr library Sciplex Drug Perturbation Signatures 2025

Set type: genes differentially expressed after treatment with a drug or compound
Resource: https://jaspar.elixir.no/

Up-regulated or higher (497):
AAK1, ABCA12, ABCC3, ABTB2, ACYP2, ADAR, ADCY9, AGR2, AKR1A1, ALCAM, ALG5, AMBRA1, ANK3, ANO6, ANXA2, APBB2, APEX1, APOD, APP, APPBP2, APRT, ARF4, ARHGAP12, ARL15, ARSG,
ASAP2, ASH2L, ATP2A2, ATP5F1B, ATP5MC3, ATP5MF, ATP5MJ, ATP5MK, ATP6AP1, ATP6V0D1, ATXN10, AURKA, AZIN1, B4GALT1, BABAM2, BAG6, BASP1, BCAP31, BCAS3, BSG, BTBD1, BTBD9, BUD23, BZW2, CALCR,
CALM2, CALR, CAMSAP2, CANT1, CAPN1, CBFB, CC2D1A, CCDC85C, CCNY, CCT2, CCT5, CD151, CD59, CDC37, CDC42SE2, CDK8, CDPF1, CELSR1, CEP135, CEP95, CFAP44, CHCHD3, CLASP1, CLDN3, CLDN4,
CLIC4, CNOT6, COBL, COG4, COL12A1, COL4A5, COX19, CPSF1, CPSF6, CRACD, CRBN, CTBP2, CTNND2, CYTH1, DBF4B, DCAF4, DCAF5, DDX56, DGKH, DIAPH2, DIPK2A, DLG1, DLG5, DNAJB6, DNAJC1,
DNAJC5, DNAJC8, DNM2, DOCK5, DOK7, DOP1B, EEF2, EEIG1, EGR1, EIF2AK2, EIF3B, EIF4G3, ELAPOR1, ELF2, ELOB, ENO1, EPC1, EPHA4, EPN2, ERC1, ERG28, ERGIC1, ETF1, ETFA, FAM133B,
FANCA, FANCC, FANCI, FARSA, FAU, FBXW7, FIGN, FMN1, FNBP1, FNBP4, FNDC3B, FOSB, FREM2, FRMD5, FZR1, GAB2, GABPB2, GAPDH, GATA3, GBE1, GCN1, GIPC1, GLG1, GPBP1L1, GPHN,
GPRC5A, GRINA, GRK3, GSE1, GSTCD, GTF2I, GTF2IRD1, HACD2, HACD3, HECW2, HERPUD2, HIPK3, HM13, HNRNPH1, HPCAL1, HSF1, HSP90B1, HSPB1, IARS1, IFI6, IFITM3, IQGAP3, IRS2, ITFG2, ITGB4,
ITGB5, ITPKC, ITPRID2, KIAA1328, KIF27, KPNA6, KRT18, KRT19, KRT8, KRT81, LAMA5, LAMP1, LARP4, LARP4B, LGALS3, LIN52, LRPPRC, LRRC75A, LTAP1, LY6E, MACF1, MACROD1, MAGED1, MAP3K20, MAP3K5,
MAP4, MAP4K3, MAPT, MARK3, MAST2, MCM7, MDGA2, MICU2, MLLT10, MLPH, MNX1, MORF4L1, MRPL13, MRPL30, MTHFD1, MYH14, MYH9, MYL12B, MYO19, MYO1D, MYO5C, MYO9A, MYO9B, MYOF, MYT1,
NAAA, NAV1, NCAM2, NCEH1, NDUFAF6, NDUFB11, NEBL, NEDD4, NFAT5, NFIB, NHS, NINL, NLK, NOCT, NOL11, NOP58, NOSIP, NPM1, NR4A1, NRF1, NRG3, NSMCE2, NUBPL, NUFIP2, NUMB,
NUP214, OCIAD1, ODF2, OGDH, OGFOD3, OSBPL10, OXSR1, PACSIN2, PARD3, PARK7, PCBD2, PCNA, PCSK6, PDE7A, PDE8A, PDZRN3, PEBP1, PFKFB3, PFKP, PFN1, PHACTR2, PIK3C2B, PKIB, PKM, PKP4,
PLCB4, PLOD3, PMPCA, PNPLA8, POGZ, PPL, PPM1D, PPM1H, PPP1R13B, PPP1R21, PPP1R7, PPP2R5E, PPP3CA, PRKCA, PRKCE, PRKCSH, PRPF8, PRPSAP1, PSMB5, PSMC5, PSMD1, PSME4, PTK2, PTMA, PTPRF,
PTTG1IP, PUM3, RAB10, RAB11A, RAB3GAP1, RAB5A, RABGAP1, RABGAP1L, RAD23B, RAD51C, RALGPS1, RAMP1, RANBP17, RAP1GDS1, RAPGEF1, RBM14-RBM4, RBM19, RBM23, RBM3, RBM6, RBMS1, RDX, RERE, RHOBTB3, RHOD,
RICTOR, RNASE12, RNF38, RPL10A, RPL11, RPL12, RPL15, RPL23, RPL28, RPL31, RPL35, RPL37, RPL7A, RPL8, RPLP1, RPN2, RPS10, RPS15, RPS18, RPS20, RPS27, RPS29, RPS3, RSBN1, RUNX1,
RUSC2, SARS2, SCAMP1, SEMA3C, SEPTIN9, SETD2, SETD5, SEZ6L2, SFMBT2, SFTPA2, SFXN5, SGSM2, SH3BP5, SH3D19, SH3RF1, SHANK2, SHLD2, SHROOM2, SIDT1, SIGIRR, SLC12A2, SLC12A9, SLC30A5, SLC37A1, SLC38A1,
SLC38A10, SLC9A8, SLTM, SMAP1, SMC6, SMG1, SMG6, SMG7, SMURF2, SMYD3, SND1, SNRNP70, SNX9, SORT1, SP3, SPICE1, SPINT2, SPIRE1, SPOPL, SPPL2A, SPTAN1, SPTSSB, SQSTM1, SREBF2, SRPK1,
SS18L1, SSH2, SSR3, SSR4, ST8SIA4, STC2, STK39, STT3B, STX8, SYCP2, TAF3, TAF7, TASP1, TBC1D8, TBCE, TCF7L1, TCF7L2, TCFL5, TENM3, TEX14, TEX2, TFF1, TGIF1, THRB, TIAM1,
TLK2, TM9SF3, TM9SF4, TMED2, TMEM120B, TMEM9, TMTC2, TNFRSF11B, TNKS2, TNRC6A, TOGARAM1, TONSL, TOP6BL, TOR1B, TPCN1, TPM4, TPR, TRAPPC9, TRIM33, TRIM37, TRIM44, TRIO, TRMT61B, TUBA1C, TUBB4B,
TUBD1, TYW1, UBA2, UBA52, UBE2H, UBE2Z, UBFD1, UBP1, UBR3, UGDH, USF2, USP24, UTP14A, UTP20, VAV3, VMP1, VPS13C, VPS13D, VPS25, WAPL, WDFY1, WDFY3, WDR37, WDR6, WIPF1,
XPO4, YAP1, YME1L1, YWHAZ, ZBTB11, ZBTB35, ZC3H13, ZCCHC14, ZFAND3, ZFC3H1, ZHX2, ZHX3, ZMYM5, ZMYND8, ZNF148, ZNF516, ZNF594, ZNF609, ZNFX1, ZRANB2, ZSWIM6, ZXDC

Down-regulated or lower (498):
ABHD2, ACSL3, ACTG1, ACTR3, ADAM15, ADCY1, ADGRV1, AFDN, AFG2A, AHI1, AKAP10, AKAP13, AKAP9, AKT1, ANKRD11, ANKRD17, AP1G1, APLP2, ARB2A, ARHGAP35, ARID1B, ARID3A, ARID4A, ARID5B, ASAP1,
ASCC3, ASH1L, ASPM, ASXL1, ATG5, ATP11C, ATP2B1, ATP5F1E, ATP9A, ATRNL1, ATRX, BAZ2B, BBLN, BCAS4, BCL2L11, BCR, BIRC6, BLTP2, BMP7, BOD1L1, BPTF, BRD4, CA4, CACNG4, CACUL1,
CAMTA1, CANX, CAPN8, CASK, CBFA2T2, CCDC170, CCN5, CCND1, CCSER1, CCT4, CD81, CDC42BPB, CDK13, CDK19, CDKAL1, CDT1, CDYL, CELSR2, CHD4, CHD6, CHD8, CHD9, CLIP1, CLTC, CMTM6,
COA7, COG5, COP1, COX6C, CREB1, CREBBP, CSNK1A1, CSTPP1, CUEDC1, CUL5, CUX1, CXXC5, CYB561, DAAM1, DBF4, DCAF7, DDOST, DEK, DICER1, DIDO1, DNAJB1, DNAJC3, DPP8, DSCAM, DSG2,
DSPP, DST, DTNA, DTNBP1, DYNC1H1, EARS2, EEIG2, EIF3A, EIF3H, EIF4G1, EML1, EMP2, ENAH, ENSA, EPC2, ERBB3, ERBB4, ERMP1, ESR1, EVL, EXOC4, FAM120A, FAM222B, FARSB, FBL,
FBXL20, FLNB, FOXO3, FOXP1, FOXRED2, FRYL, FUT8, FYCO1, GAK, GAPVD1, GATAD2A, GATAD2B, GEN1, GFRA1, GGNBP2, GLCCI1, GNAI2, GNAS, GNGT1, GNPTAB, GOLGA2, GOLGA4, GOLGB1, GOLPH3, GON4L,
GPATCH8, GPD2, GPR107, GRB2, GREB1, GREB1L, GRHL2, GTF3C2, GULP1, H3-3B, HCFC1, HDGF, HDGFL3, HDLBP, HEATR5B, HEATR6, HECTD4, HIPK2, HMGB1, HNRNPA1, HNRNPA2B1, HS3ST3A1, HS6ST3, HSP90AA1, HSPD1,
IDH2, IER3, IGF1R, IGFBP4, IGFBP5, INPP4A, INSIG1, IRS1, ITCH, ITGB1, JARID2, JMY, KANSL1, KAT6B, KDELR1, KDM2A, KDM5B, KHDC4, KIF2A, KLHL24, KLHL36, KMT2A, KMT2C, KMT2E, KNL1,
KPNA2, KRT80, LARGE1, LCORL, LDLR, LIMA1, LMBR1, LOC112694756, LPP, LRBA, LRP10, LRP1B, LRSAM1, LURAP1L, MACC1, MAGI3, MAGT1, MALRD1, MAML3, MAN1A1, MAN1A2, MAPK6, MAZ, MCPH1, MCU,
MECOM, MED13, MED13L, MED27, MED29, MEF2A, MKI67, MMAB, MNAT1, MPP7, MRPL19, MRTFB, MSI2, MYDGF, MYO10, MYO1B, NAALADL2, NAP1L1, NCKAP5, NCOA3, NCOA5, NCOR2, NDE1, NECTIN2, NEO1,
NFE2L1, NHSL1, NKTR, NOL10, NPEPPS, NQO1, NSD1, NT5C3A, NUCKS1, NUP153, NUP205, NUP58, NUP62, NXNL2, OGA, OS9, OST4, PAAF1, PABPC1, PACS1, PARD6B, PATJ, PBX1, PCDH7, PCMTD2,
PCNX1, PDIA6, PDS5B, PELP1, PERP, PEX14, PHACTR4, PHB2, PHF14, PHF20, PHTF2, PIEZO1, PIK3C2A, PIP4K2A, PLCB1, PLEKHA6, PLEKHF2, PLXDC2, PMEPA1, PNISR, PPHLN1, PPP2R5C, PPP3CB, PPP6C, PPP6R3,
PREPL, PRKDC, PRPF6, PRR11, PRR14L, PRRC2C, PRSS23, PSMC3, PTDSS1, PTPRK, PTRH2, PXMP2, QSER1, R3HDM2, RAB11FIP1, RAB31, RAB40C, RAB6A, RACK1, RAD21, RAD51B, RALY, RANBP10, RAPH1, RASSF3,
RBBP5, RBL2, RBM15, RBM17, RBM25, RBM39, RCL1, REPS1, REV3L, RFX3, RFX7, RHPN2, RMND5B, RNASE3, RNF213, RNF216, ROCK1, ROCK2, RPL13A, RPL26, RPL29, RPL36, RPL37A, RPL4, RPL5,
RPRD2, RPS14, RPS2, RPS21, RPS6, RRBP1, RSF1, RTF2, RTN4RL1, SACK1H, SASH1, SCAF11, SCARB2, SCLT1, SDK1, SEMA3B, SEMA4B, SENP6, SERINC5, SERPINA3, SET, SETBP1, SETX, SF3B1, SGMS1,
SGPL1, SIAH2, SIL1, SIPA1L3, SKA2, SKIL, SLC16A6, SLC25A25, SLC31A1, SLC35E1, SLC39A6, SLC4A10, SLC7A2, SLF2, SMURF1, SNF8, SNW1, SNX24, SNX4, SON, SOS2, SPATA13, SPECC1, SPOP, SPPL3,
SQLE, SREBF1, SRPK2, SRRM1, SRRM2, SSH1, ST8SIA6, STAG2, STAP2, STK24, STK38, STXBP5, SULF2, SUPT16H, SUPT3H, SVIL, SYNE2, SYT1, SYTL2, SYTL4, TAF1B, TANC2, TAPBP, TBC1D5, TBC1D9,
TESK2, TET2, TGFBRAP1, TGOLN2, THOC2, THOC7, THSD4, TIAM2, TMCC1, TMEM132A, TMEM150C, TMEM178B, TMEM245, TMEM260, TMPO, TMSB4X, TMTC4, TNPO3, TNRC18, TNRC6B, TOP1, TOP2B, TOPBP1, TOR1AIP2, TP53,
TPM3, TRAPPC12, TRERF1, TRIP11, TRIP12, TRIQK, TSC22D1, TTC17, TTC3, TXNIP, UBB, UBE2D2, UBE2G2, UBE2M, UBN2, UEVLD, UNK, USO1, USP32, USP7, UVRAG, VANGL1, VEGFB, VPS51, VPS8,
WBP4, WSB1, WWOX, XBP1, XPO1, XPO7, XRCC3, ZBTB41, ZBTB7A, ZC3H18, ZC3HAV1, ZDHHC20, ZDHHC9, ZFHX3, ZFP36L2, ZKSCAN1, ZMYM4, ZNF160, ZNF250, ZNF33A, ZNF721, ZNF804B, ZNRF1
